NFE2L2 KO MOUSE GSE18344 CREEDSID GENE 2187
Mus musculus, Enrichr library TF Perturbations Followed by Expression

Study: GSE18344
Set type: genes differentially expressed after knockdown, knockout, mutation or overexpression of the named gene
Resource: http://www.ncbi.nlm.nih.gov/geo/

Up-regulated or higher (130):
Adamts15, Bbs12, Trpc6, Myh7, Itga6, Dgkh, Myo1h, Metap1d, Bpifa1, Ccnb1ip1, Lum, Dhrs7c, Baiap2l1, Exd1, Trub2, Ahsp, Lama2, Rgs1, Kantr, Golm2, Cybrd1, Gdpd3, Mx1, Veph1, Tff2,
Ccl17, Pmaip1, Glycam1, Mpp4, Slc22a3, Dpep1, Lpar1, Dio2, Cytl1, Gpnmb, Ttc21b, Klhl29, Col17a1, Gatm, Taf5, Gsn, Aspn, Adgrg2, Scn7a, Mctp2, Lrp4, Slc13a4, Angptl1, Ptgir, Dcaf17,
Gja5, Pde9a, Prkg2, Ramp3, Rhoj, Igsf6, Xaf1, Cst8, Hat1, Myoz2, Gpr34, C1qtnf3, Adgrd1, Il1b, Ccl22, ADGRE4P, Prdm1, Adamts20, GVINP1, Jag1, Decr2, Adh7, Spin4, Cfap184, Abcc9,
Myrip, Tecrl, Itgbl1, Lamc3, Mybpc3, Rnd3, Scrg1, Stk39, Mlana, Prss22, Kcne3, Cd207, Cpa3, Cdhr1, Ch25h, Slc18a2, Fam107a, Atp6v1b1, H4c3, Tnc, Vnn1, Pcdhb3, Cftr, Fam162b, Mmp13,
Kctd12, Frem1, Muc5b, Scgb3a1, Gpbp1l1, Chad, Mettl8, Ptpro, Arsj, Nckap1, Fhod3, Cd40, Cxcl13, Stard3nl, Ltf, Ifi44, Clec7a, Tnfsf9, Snord47, Amhr2, Corin, H2bc18, Cxcl9, Birc5, P2ry13,
Il22ra2, Ndel1, Crybg3, Rbm45, Lilrb4a

Down-regulated or lower (299):
Cxcl5 Fam171b Olfml2a Tle5 Sh2d4a Rtn1 Acsf2 Orm1 Pla2g4b Shb Gzmk Hpn Blvrb Lipa Osgin1 Nt5dc2 Cxcl17 Smoc1 Wbp2 Osr1 URAHP Zbtb45 Mcoln2 Ppp1r1b Gss
Ring1 Sytl1 Pcp4l1 Scn1b Fntb Tfe3 Tesk1 Gstm2 Ugt1a10 Adig Asprv1 Cox4i2 Cnot12 Parvg Wif1 Tomm6 Aldh3a1 Pon1 Ntf5 Egr1 Me1 Lrp3 Spp1 Slc5a12 Scarf2
Rhob Ppp6r1 Hmox1 Spta1 Gpc5 Mt3 Obscn Capn1 Fgfbp1 Fetub Anpep Igfbp2 Myh8 SIGLEC5 Tnnt1 Nfe2l2 Apoc1 Numbl Ubl7 Igfbp3 Htr2b Slc48a1 Cxcl3 Ephx4 Myot
Snai1 Entpd5 Foxj1 Rara Kprp Prdx6 Itgb6 Srxn1 Elf5 Klf4 Slc25a12 G6pc3 Klhdc8b Abhd1 Ly6d Vamp2 Krt79 Pianp Trim5 Dennd1a Aoc3 Vegfb Bcam Abhd17a Sprr3
Ltbp4 Klf2 Lbp Lmod2 Ncln Mapre3 Retn Pafah1b3 Adgrg1 Gpsm3 Tppp3 Acsm1 Raver1 Ehmt2 Tubb4a Tcea3 Lce3a Srpx2 Crtc3 Sprr1a Cd19 Reep6 Aox1 Ap2a1 Endou
Sox13 Dtx3 Hamp Tmem45b Cd99 Ffar4 Cysrt1 Gpr137 Cadm4 Anxa9 Ppbp Arg1 Cln6 Ldb1 Abcd1 Slc25a23 Sprr1b Adipoq Aldh1l1 Nqo1 Spi1 Cdhr4 Gstm1 Gpld1 Saxo4
Cwc22 Cmtm8 Sfrp2 Git1 Acox2 Anxa11 Scnn1a Txnrd1 Mmp9 Arsk Lce1c Cfd Marco Nfic Crct1 Lad1 Gjb2 Tnxb Ada Lrsam1 Cyp26b1 Lce3c Notch3 RPS4XP3 Ctse
Macrod1 Adamtsl5 Pygm Clec10a Lfng Vars1 Fads2 Irs2 Prr3 Ighg1 Tlcd2 Lypd2 Coro6 Phlda1 Gsta4 Krt15 Adi1 Asgr1 Hook2 Krt4 Pgd Vat1l Mrgprf Adora1 Fcmr
Nr4a1 Aplnr Bcl3 Scaf1 Rbm46 Cd300lg Tbxas1 Agpat2 Kcnn2 Lrtm2 Cnfn Lgals7 Ephx3 Kctd17 Ak8 Rarg Batf2 Rab1b Kcnk2 Bpifb1 Slc25a1 Bbof1 Sts Ly75 Slc40a1
Chst1 DEFB104A Sf3a2 Hrnr Abcb6 Gsta3 Epn1 Tmem205 Tnfaip2 Rfng Tubb1 Chpf Lce3b Lce1d Islr Fam110a Rab3d Gclc Fkbp8 Fam25a Ubald1 Plekho2 Pck1 Nnat Lce1b
Tfec Krtdap Ptprg Samd4b Ctxn1 Sptssb Ssh3 Tmem39b Krt13 Dcxr Gata5 Sgca Susd2 Ccdc24 Cidec Slc25a10 Gpx2 Jup Pir B3gnt3 Cd37 Cd79a Wnk4 Maz Map4k2
Serpinb11 Evpl Mt4 Thnsl2 Ptges Arhgap33 Cyp1b1 Nrgn Creg1 Rusc2 Loricrin Cebpb Palm Gdf15 Keap1 Atf3 Lrp5 Dgat2 Hspb7 Socs3 Rab15 Creld1 Gsr Rgs11
